# MALAT1 experiment 25

Organism: Homo sapiens
Source: LncRNA2Target, expression changes after lncRNA knockdown or overexpression

Genes that go up (1299):
AAAS, AACS, ABCA17P, ABCA8, ABCC9, ABLIM1, ABRAXAS1, ACACA, ACAD9, ACADVL, ACLY, ACO2, ACOX2, ACP2, ACSF2, ACSS2, ACTA2, ACTR1B, ADAMTS9, ADCK1, ADCY6, ADD3, ADGRB2, ADGRG6, ADGRL4,
ADRA1B, AGFG2, AGL, AGPAT1, AGPAT4, AHI1, AKR1C1, AKR1C2, AKT1, AKT2, ALPK2, AMOT, AMPH, ANGPT1, ANLN, ANO1, ANO4, ANP32E, ANPEP, ANXA6, AP2A1, AP2A2, AP2B1, AP3M1, AP4M1,
APBB1, APCDD1, APEH, APOBEC3A, APOC1, APOL1, APOL6, APOOL, AQP3, ARF6, ARFGAP2, ARFGEF1, ARG2, ARHGAP1, ARHGAP11A, ARHGAP19, ARHGAP20, ARHGAP28, ARHGEF1, ARHGEF10, ARL6IP4, ARMCX2, ARMCX3, ARPC1A, ARPC1B,
ARRB1, ARRB2, ARRDC1, ARSA, ARSJ, ARSK, ASAP3, ASF1B, ASL, ASPM, ASPN, ASPSCR1, ASTE1, ATAD2, ATAD3A, ATAD3B, ATAD3C, ATF4, ATG12, ATL1, ATM, ATP11C, ATP5F1D, ATP7A, ATPSCKMT,
ATRN, ATRX, AURKA, AURKB, B3GALT6, B3GNT9, B4GALNT1, B4GALT7, B9D1, BACE1, BAG2, BARD1, BCAM, BCAT2, BCKDHB, BCKDK, BCL3, BDKRB2, BEX3, BIRC5, BLM, BLVRA, BMAL2, BMP4, BMPER,
BNC2, BOP1, BORCS6, BRCC3, BTBD2, BUB1, BUB1B, C1orf21, C1QTNF2, C1QTNF6, C3AR1, C5orf34, C9orf163, CA13, CACNA1A, CACNA1C, CACNA2D1, CALM1, CALM3, CAMK1D, CAPN1, CARHSP1, CARM1, CARNMT1, CASD1,
CASK, CAVIN1, CBS, CBX5, CCBE1, CCDC102B, CCDC71, CCDC77, CCDC8, CCDC80, CCER2, CCL13, CCL2, CCN4, CCNA2, CCNB1, CCNE2, CCNF, CCNL2, CD200, CD248, CD36, CD99L2, CDC20, CDC25A,
CDC25B, CDC42EP3, CDC6, CDC7, CDCA2, CDCA3, CDCA5, CDCA7, CDCA8, CDH4, CDH6, CDK10, CDK5, CDK9, CDKL5, CDKN2A, CDKN2C, CDKN3, CEMIP, CENPE, CENPI, CENPK, CENPM, CENPT, CENPX,
CEP55, CEP68, CEPT1, CFH, CHAF1A, CHMP5, CHMP6, CHN1, CHRNA5, CHST12, CHSY3, CIP2A, CIT, CIZ1, CKAP2L, CKB, CLDN11, CLIP3, CLN5, CLSPN, CMAS, CNKSR3, CNN1, CNN2, CNTNAP1,
COG5, COL11A1, COL14A1, COL3A1, COL5A1, COLEC12, COMMD1, COMMD4, COQ7, CORIN, CORO1A, CORO1B, COTL1, COX15, CPNE1, CPS1, CPSF1, CPT1C, CREB3L1, CREB5, CRELD2, CROT, CSTPP1, CTHRC1, CUEDC2,
CYB561D2, CYB5A, CYBC1, CYFIP1, CYP4A11, CYP4A22, CYP4V2, CZIB, DAB1, DBF4B, DBI, DBNL, DCC, DCHS1, DDAH2, DDIAS, DDX49, DECR1, DEPDC1, DEPDC1B, DGKA, DHCR24, DHCR7, DHTKD1, DHX9,
DIAPH3, DIS3L2, DLGAP5, DMAP1, DMD, DMXL1, DNAH5, DNAJB5, DNAJC19, DNALI1, DNM1, DNMT1, DOCK11, DOK6, DPF1, DPF3, DPP3, DPYD, DPYSL2, DPYSL3, DSEL, DTD1, DTL, DUSP16, DUT,
DVL3, DYNC2I2, DYRK4, DZIP3, E2F8, ECH1, EDF1, EEF2K, EEFSEC, EEPD1, EFNA4, EFNA5, EFTUD2, EHBP1, EHD2, EHD3, EHMT2, ELAC1, ELOVL2, EME1, EMILIN1, ENOX1, EPB41L2, EPHB2, EPHB4,
ERAP1, ERBB2, ERCC2, ERCC6L, ETFDH, EVI5L, EVL, EXO1, EXT1, EZH2, F3, FADS2, FAH, FAM111B, FAM120B, FAM168A, FAM171A2, FAM234A, FAM50A, FANCA, FANCB, FANCD2, FANCG, FANCI, FANCM,
FANK1, FAR1, FAR2, FARP1, FARSA, FASN, FASTK, FBN2, FBXL2, FBXL4, FBXO5, FEN1, FERRY3, FGF9, FHL1, FHL3, FIBIN, FIRRM, FKBP1B, FKTN, FLII, FLJ46552, FLNA, FLRT3, FLT3LG,
FNBP1L, FNTB, FOXM1, FOXP2, FPGS, FSCN1, FSD1, FTSJ1, FZD2, FZD6, FZD7, G6PD, GAA, GAB3, GALNT10, GALNT11, GALNT12, GALNT2, GALNT5, GALNT7, GALT, GAS6, GBGT1, GBP2, GBP7,
GCDH, GCNT4, GDF11, GFPT2, GFRA1, GGT7, GINS1, GINS2, GINS3, GINS4, GIPC1, GLCE, GLIPR2, GLT8D2, GMDS, GMPPA, GNB2, GNE, GNG2, GOLM1, GPC6, GPHN, GPR108, GPR155, GPR161,
GPR162, GPR180, GPR39, GPR63, GPR85, GPS1, GRHPR, GRIK2, GRIK4, GRK2, GRPR, GSN, GSPT2, GTF2F1, GTSE1, GYG2, GYPE, GYS1, H1-3, H1-4, H1-5, H2AC11, H2AC12, H2AC16, H2AC21,
H2AC4, H2AC7, H2AC8, H2AX, H2BC17, H2BC7, H3C1, H3C10, H3C11, H3C12, H3C2, H3C3, H3C7, H3C8, H4C13, H4C16, H4C2, H4C4, H4C9, H6PD, HASPIN, HBE1, HBG1, HDAC2, HDAC6,
HDAC8, HEATR1, HEG1, HELLS, HERC3, HGF, HGSNAT, HHEX, HIBADH, HIF1AN, HIGD1A, HJURP, HLTF, HMG20B, HMMR, HNRNPA3, HNRNPAB, HNRNPL, HOMEZ, HOXA1, HS3ST5, HSD17B4, HSPG2, HTR1B, HTR2B,
HUNK, HYI, HYOU1, IDH1, IDH2, IFNAR1, IFT122, IFT80, IFT81, IGF2BP2, IGFBP5, IKBKE, IL11RA, IL17RD, IL18, IL6, ILK, IMMT, IMPA2, INCENP, INTS11, INTS6L, INTU, IPO13, IPO4,
IPO8, IQGAP3, IRAG1, IRF3, IRGQ, ISOC2, ITGA4, ITGB8, ITGBL1, ITPR2, IVD, JAM2, JAZF1, JMJD4, JPT1, KALRN, KANK2, KATNB1, KCND2, KCNJ2, KCNMA1, KIAA0319L, KIAA0485, KIF11, KIF14,
KIF15, KIF18A, KIF20A, KIF20B, KIF22, KIF23, KIF24, KIF2A, KIF2C, KIF4A, KIRREL3, KIT, KLHL13, KLHL22, KLHL9, KNL1, KPNA2, KPTN, KRIT1, KRT18, LASP1, LBH, LCTL, LHFPL6, LIF,
LIFR, LIG3, LIMS2, LIN7A, LINC01123, LINC01521, LLGL1, LMBR1, LMF1, LMF2, LMNB1, LMNB2, LOC100125918, LOC100128343, LOC100129118, LOC100129233, LOC100129322, LOC100129380, LOC100129974, LOC100130468, LOC100130856, LOC100130876, LOC100131540, LOC100131821, LOC100131910,
LOC100132474, LOC153811, LOC401317, LOC606724, LOC646644, LOC646870, LOC648570, LOC729696, LOC730139, LONP2, LOXL1, LOXL2, LOXL3, LOXL4, LPAR1, LPCAT3, LPCAT4, LPP, LRBA, LRFN5, LRIG1, LRP1B, LRRC17, LRRCC1, LRRN3,
LRRN4CL, LRRTM2, LRTOMT, LSAMP, LSM4, LSS, LTBP4, MACROH2A2, MAGEB17, MAGED1, MAGI2, MAGI3, MALAT1, MAMLD1, MAN1A1, MAN2A1, MAOA, MAP1A, MAP3K12, MAP3K6, MATN2, MBD5, MBNL3, MCM10, MCM3,
MCM4, MCM6, MCM7, MCM8, MCOLN2, MCRS1, MCUB, MED11, MED12, MED15, MED16, MED20, MED24, MEGF8, MELK, MEST, METTL3, MFAP2, MFN1, MFSD6, MGAT2, MINDY1, MKI67, MLEC, MLLT11,
MLLT6, MMD, MMP16, MMS19, MOSPD3, MOV10, MPDU1, MRM1, MRPL16, MRPL28, MRTFA, MSRA, MSRB2, MSX2, MTA1, MTG1, MTREX, MVD, MYBL2, MYH10, MYLK, MYO1C, NAALADL2, NALCN, NASP,
NAT14, NCAM2, NCAPD2, NCAPD3, NCAPG, NCAPG2, NCAPH, NCOA2, NDC80, NDE1, NDRG4, NDST2, NDUFS3, NECAB3, NECTIN2, NEDD9, NEGR1, NEIL3, NEK2, NEK3, NETO1, NF2, NFIA, NFIX, NIPSNAP1,
NISCH, NLGN1, NMI, NMT2, NNAT, NNMT, NNT, NOC2L, NOC4L, NOVA1, NPLOC4, NPM3, NPTX1, NR2C1, NR2F1, NRBP2, NRIP1, NRK, NSF, NT5DC1, NT5DC2, NUAK2, NUBP1, NUBP2, NUDT11,
NUDT15, NUF2, NUP37, NUP88, NUP93, NUSAP1, NXN, OBSL1, OCRL, ODAD2, ODF2, OGT, OIP5, OLFML1, OLFML2A, OLFML2B, OLFML3, OMA1, OR1A2, OR2AG1, OR51B5, OR51E2, OR51I2, OR52W1, OR9K2,
ORMDL3, OSBPL10, OSBPL5, OSR1, OTUD5, OXTR, P3H1, P3H3, P4HA1, PABIR1, PACS1, PACSIN3, PAF1, PAFAH1B3, PAK6, PAPSS1, PAPSS2, PAQR4, PARP1, PARVB, PBK, PC, PCBP1, PCBP3, PCDH18,
PCDH7, PCDH9, PCGF2, PCLAF, PCSK5, PDE5A, PDGFD, PDGFRB, PDGFRL, PDK2, PDLIM1, PDLIM4, PDZRN3, PEG10, PELP1, PEPD, PEX11B, PEX3, PFKL, PGD, PGM1, PGM5, PHF19, PHLDB2, PHTF1,
PHTF2, PIGB, PIGN, PIGQ, PIK3CD, PIK3R2, PIK3R3, PIMREG, PIN1, PITRM1, PJA1, PKD2, PKNOX2, PLA2R1, PLB1, PLCB3, PLCE1, PLD1, PLD2, PLEKHA4, PLEKHG2, PLEKHH2, PLEKHJ1, PLK1, PLK4,
PLOD2, PLPP1, PLPPR2, PLXNA1, PLXNA3, PLXNC1, PLXND1, PNKD, PNMA1, PNPLA6, PODN, POGLUT3, POLA1, POLA2, POLD2, POLE2, POLQ, POLR3G, PPARG, PPIAP19, PPIL2, PPM1M, PPP1CA, PPP1R3C, PPP1R3E,
PPP2R1B, PRC1, PRDX6, PRICKLE1, PRIM1, PRKACA, PRKCD, PRKDC, PRKG1, PRMT1, PRMT2, PRR11, PRRT3, PRSS12, PRSS35, PRUNE2, PSMB9, PSMC3, PSMD11, PSME1, PSRC1, PTBP1, PTGER2, PTGR3, PTMS,
PTOV1, PTPRS, PTRH1, PTTG1, PTX3, PXMP2, PXYLP1, PYCARD, PYGB, QARS, QPCTL, RAB15, RAB1B, RAB34, RAB43, RAB9B, RABGGTA, RACGAP1, RAD50, RAD51AP1, RAD54L, RARRES1, RASA1, RASSF2, RASSF4,
RAVER1, RAVER2, RBL1, RBM12, RBMS3, RCAN2, RCBTB2, RCE1, RECK, REG1A, RELN, REX1BD, RFC3, RFC4, RFC5, RFTN2, RFXANK, RGMB, RGS20, RGS7, RHOJ, RHOT2, RIC8A, RNASEH2A, RNF130,
RNF138P1, RNF34, ROBO1, ROR1, RPL22P24, RPS27, RPS6KB2, RPSA, RPSAP15, RRM2, RRP12, RTKN2, RTTN, RUSF1, RUVBL2, S1PR1, S1PR2, S1PR3, SACK1D, SALL2, SANBR, SARS2, SBF1, SCAMP4, SCARNA10,
SCARNA23, SCD, SCFD2, SCMH1, SCML2, SCN2A, SCN7A, SCN9A, SDC3, SDC4, SEC13, SELENBP1, SEMA3D, SEMA3E, SEMA4G, SEMA6A, SENP8, SEPTIN6, SEPTIN8, SERBP1, SERF1A, SERTAD4, SESN3, SF3A2, SFRP1,
SFXN2, SGCZ, SGO2, SGSH, SGSM2, SGSM3, SH3BP1, SH3GLB2, SHARPIN, SHCBP1, SHFL, SHKBP1, SHMT2, SHTN1, SIX1, SKIC2, SKP2, SLC14A1, SLC16A12, SLC16A3, SLC22A17, SLC25A1, SLC25A10, SLC25A11, SLC25A23,
SLC25A29, SLC25A42, SLC29A4, SLC2A10, SLC2A12, SLC33A1, SLC33A2, SLC35B3, SLC36A4, SLC38A4, SLC39A11, SLC39A13, SLC41A2, SLC44A3, SLC5A3, SLC5A6, SLC67A1, SLC6A9, SLC75A1, SLC7A14, SLC8A1, SLC9A7, SLC9A9, SLC9D1, SLF1,
SLFN11, SLIT2, SLITRK5, SMAD1, SMAD3, SMARCA1, SMARCA4, SMARCB1, SMARCC2, SMC4, SMTN, SMYD2, SNCA, SND1, SNN, SNRPA, SNTB2, SNU13, SNX18, SOCS1, SORL1, SOX11, SOX5, SOX6, SPAG7,
SPATA20, SPATA6, SPC24, SPC25, SPG11, SPINT3, SPPL2B, SPTAN1, SREBF1, SRM, SRP54, SRPX2, SSBP2, SSBP4, SSPN, ST13, ST6GALNAC3, ST6GALNAC4, STARD4, STAT2, STAU2, STEAP3, STIL, STING1, STK25,
STK39, STRBP, STRN3, STT3B, STUB1, STX11, SULF1, SUPT3H, SV2A, SYMPK, SYNC, SYNE2, SYNGR1, SYNPO, SYT1, SYTL2, SYTL4, TACC3, TAF9B, TAPBP, TARBP1, TAX1BP3, TBC1D22A, TBC1D8B, TBC1D9B,
TBCD, TBL3, TCEA2, TCF19, TCF25, TCF7L1, TCHP, TDRD7, TEAD2, TEK, TEX2, TFDP1, TGFB1, TGFB1I1, THBS3, THOC2, THSD4, THY1, TIFA, TIMELESS, TK1, TKFC, TLCD1, TLN2, TLR6,
TM4SF20, TM7SF2, TM9SF4, TMCO4, TMEFF2, TMEM100, TMEM120A, TMEM129, TMEM130, TMEM141, TMEM158, TMEM161A, TMEM167A, TMEM168, TMEM171, TMEM175, TMEM177, TMEM216, TMEM25, TMEM43, TMEM50B, TMEM54, TMEM63A, TMEM65, TMEM87B,
TMEM92, TMPO, TMT1A, TMTC2, TMTC3, TNC, TNFAIP8, TNFRSF11B, TNFRSF19, TNFSF4, TNS2, TOM1L2, TOP2A, TOR2A, TOR3A, TOX, TP53, TP53BP1, TP53I11, TPCN1, TPX2, TRADD, TRAF7, TRAFD1, TRAP1,
TRAPPC14, TRAPPC9, TRHDE, TRIM14, TRIM28, TRIM59, TRIOBP, TRIP13, TRMT2A, TRO, TROAP, TRPA1, TRPC1, TRPC3, TRPC6, TRPV2, TSC2, TSC22D1, TSHZ3, TSPAN18, TSPAN4, TSPO, TTC3, TTK, TTLL7,
TTYH3, TUBA1A, TUBA1C, TUBA4A, TUBB, TUBB2A, TUBG1, TUBGCP2, TUFM, UACA, UBA1, UBA7, UBE2C, UBE2T, UBE3B, UBQLN2, UCKL1, UHRF1, ULBP3, UQCRQ, URM1, UROS, USP44, USP5, VAMP5,
VARS1, VASP, VAT1L, VCAM1, VCF1, VCL, VEGFB, VEPH1, VPS13A, VPS13C, VPS28, VPS50, VPS53, VRK1, VSNL1, VTI1A, VTI1B, WASHC4, WDHD1, WDR36, WDR4, WDR46, WDR7, WDR75, WDR76,
WDR77, WFS1, WNT16, XRCC1, XRRA1, XYLT1, YIPF2, YWHAH, YWHAZ, ZBTB3, ZC4H2, ZCCHC24, ZDHHC13, ZDHHC17, ZDHHC21, ZFHX4, ZFPL1, ZMYM3, ZNF22, ZNF280C, ZNF445, ZNF70, ZWINT, ZYX

Genes that go down (1532):
PDZK1, GTF2H1, ZNF260, EAPP, TRIM33, ARHGAP27, CBFA2T2, CAB39, ZFX, RPP25, ZNF394, IP6K1, GRAMD2B, FNBP4, CD163L1, RRAGB, SLC31A2, FERMT3, PPARGC1A, SERPINE2, JMJD6, P4HA2, LRRC37B, STC2, RP9P,
ICAM3, DGCR8, MSC, DDR2, ZNF415, TRMT2B, OFD1, LOC100130542, SLC7A5, REV3L, GARIN1B, PRPF38B, BPTF, ATAD1, NEIL1, PCF11, ZFP37, LYSMD3, HEXA, SPX, SNORA8, ZNF610, ZNF569, USP31, SMG1P2,
PITPNC1, MTMR9, SMOC1, PLAUR, ERN1, PPCS, NCOA1, MMP2, KIF17, HECTD2, LOC646517, RNF6, CLCN6, CILK1, RASGRF2, HSD17B7P2, ITGB3, KAT2A, NEDD4, RBM47, FAM24B, TMEM69, C2CD3, GLCCI1, ZNF589,
DGKE, TMEM183BP, ZNF615, TXNL1, RNF213, TMEM183A, MKKS, DEDD2, FRYL, MFHAS1, SLK, ZNF347, MOSMO, GK5, CD68, CYB5R4, BCLAF1, DENND5B, ZNF561, LOC100131195, MRS2, ZNF263, CNNM2, TGM2, NEK10,
DNHD1, P4HA3, HAPSTR1, MAP1LC3B, FGF2, TMEM128, ZNF28, CYP27B1, OXSM, FAF2, MRPS21, KCNG1, PLEKHO1, LETMD1, PLCB4, FBXW10, EAF1, ATP6V1B2, DNAJB6, CSGALNACT2, FAAP24, NUAK1, UQCC1, FOXD4, PDPK1,
FCHO2, WBP2, NSUN2, DDX20, ZNF570, GANC, POLR2H, CROCC, TBX3, ZNF329, FBXO42, TCF21, BNC1, PLEKHM1, CHMP1B, BRD4, KHDC4, GLOD4, LRRFIP2, GTPBP10, BMF, GOLGA1, MYCT1, TASP1, TNFRSF10A,
RAB29, TRIML2, PHLDA3, NFATC2, WNT2B, CHCHD4, MXD1, ANKRD16, WTAP, IBTK, EMSY, CIDEC, FAM91A1, PARP12, SLC22A15, ZNF429, NR1D1, NUDT17, PDPR, SPN, MISO1, ARHGAP21, EIF4H, ARIH2, ADPRHL1,
PABIR3, EIF2AK4, PPM1A, FOXD4L3, AEN, ETS2, ADAM32, ZMIZ1, CAPN3, THUMPD2, CFAP418, SLC3A2, TSKU, GM2A, RAB31, C8orf33, LRRC8E, ZNF23, DPPA3, SEC62, SMG5, URB1-DT, IPO5, DCBLD1, SLC6A15,
SIM2, CHM, CPEB4, BOLA2, CHIC2, BCL6, GKAP1, AFTPH, SNHG32, RASA3, CEL, CALCOCO2, TCF4, ZFYVE26, UNC5CL, DDX55, SRCAP, PDP2, KCTD9, DCLRE1A, TIGAR, LOC100132834, RBMX2, RNF40, LATS2,
PMS2, PHF20, ZNF32, CIDECP1, ZNF490, BIRC2, ZNF799, GPR176, ISG20, KLHL21, GPR75, HINT3, ZNF117, CFAP70, LNX2, MAML3, ZNF607, ZNF563, CLDN4, STEAP1, ZNF408, NAE1, ATP6V1C1, ZRSR2, METTL2A,
PTCD2, GSTO2, ROPN1L, ZNF30, THSD1, BHMT2, ALG5, MCM9, AMPD3, VEGFA, STK38L, C20orf96, SNX9, H3C13, AFG2B, NOAZFP, SCYL3, YPEL2, SERPINB8, GAN, INO80, RNF217, PATL1, LOC100131150, HSPA4,
ARHGEF2, RIPK1, RCC1, BTN2A2, SYNE1, PICALM, MMP10, POLH, SHC4, DHX29, ZNF84, SNORD23, C15orf40, MED13L, CLASP2, OVGP1, DGKI, RAB33A, KIF13A, ZNF521, ALS2, ZNF274, LOC100129069, METTL2B, DSCR9,
CCDC93, YAF2, GPS2P2, TTC33, PHLDB3, CCNG1, BMP2K, TRIP11, SYT16, SERPINB2, SMAD7, CCDC62, SHPK, USP30, USP50, ANKRD12, RPS15, COX10, ACVRL1, TIGD2, FAM186B, DDRGK1, CXCL8, TMEFF1, RSAD2,
INTS2, PHC3, ZNF627, WDR26, FABP3, MFSD11, DMTF1, FBXW10B, RNF103, ZNF649, RSBN1L, PUM2, EVI2A, LOC100128088, ZNF528, BRD2, AMIGO2, SP100, SNX2, NR4A3, BBS12, VWA3A, TTC17, KRT15, SNORD52,
SLC28A3, WDR73, RBM24, PTP4A1, AP3M2, ANKRD28, CEP350, LYRM4, MTMR12, NBR1, LOC100129171, SDAD1, XPA, RYBP, TBCE, TCP11L2, PPM1D, RAB30, CCNL1, SESN2, PLEKHM2, FNIP1, ZNF212, PRKRIP1, TPH2,
ZNF267, LOC400682, MAMDC2, IRS2, CRCP, NOP53, FDXACB1, GNA15, NFX1, SAT2, SNX13, CKMT2, FSIP1, KBTBD8, MMP14, RPL12, ARHGAP22, KLHL24, TMEM9, G0S2, UCP3, RNF13, ZNF350, MAPK8, PPME1,
RPRD2, SAV1, SNX4, TAF7L, TWNK, PDZD8, ANKRD10, CAPNS2, CUTC, TFAM, ZNF772, PECAM1, QTRT2, NCOA7, NOP14, AGA, MCAT, CCDC25, SETD4, CLP1, ZNF383, ZRSR2P1, CCNT1, MMP3, ZNF44,
UBN1, TAS2R5, RBBP6, NRIP3, LRRC23, VDR, ZNF639, POU2F1, TMEM70, OTUD7B, ELOA, PSCA, HSPE1, AKAP10, MRPS18B, RIMKLB, SYPL1, IFT74, RNASET2, DUSP12, IL24, CDKL3, SERPINB10, ZBTB35, ZNF542P,
ZNF654, SPMIP10, LOC286161, CABLES1, SRRD, AURKC, GNA13, WWP2, CRY1, ZNF625, ZFP28, FXR1, SRD5A3, GOLGB1, GMEB1, MAP4K4, DPM1, SCARNA4, PCGF5, ZNF45, NADK, CHRNA10, KITLG, SNORA40, SPHK1,
OSBPL8, NAV2, BRAP, ADAP2, RAB27B, GNAI1, MIEF1, SNORA61, PSMB8, EPC1, IFI30, ZNF614, FGD4, DGKD, CAPN7, MITD1, USP3, NAV3, LTAP1, ZNF470, CFAP141, HSPA1A, IL7R, LRRC37A3, ZC3H7A,
SPDYA, SSTR1, UBLCP1, SYT14, PARD6B, ZZZ3, ATP6V1G1, ADAT3, PRKACB, TRIM39, ZNF326, ZNF585A, FBXO28, PHACTR2, PLEKHA3, ZNF468, KYNU, SRXN1, ADAT2, CALML4, CASP4, EIF4A2, PTGS2, RDH10, USP36,
CUL4A, TRMT6, ANAPC10, HSPB8, TRPM7, DNAJC24, HYPK, PHF7, BMAL1, GPATCH8, RCBTB1, SNORA80E, RLIG1, CHMP2B, ISCU, ST7, XPC, PPEF2, VRK2, MDM2, HPS1, ZNF223, TM4SF4, ATP6V1H, MYO10,
RAPGEF2, PFKFB2, PTAFR, SMOX, PPIE, PMS2CL, PDRG1, RNF19B, DNER, SPRING1, ZNF841, NFIL3, DOK3, ACP1, DNAJA4, TCEAL1, FLRT2, APRG1, BTBD1, TOM1L1, DCLK2, HMOX1, TRIM2, NUP210L, TSC22D3,
NUMB, SLC7A11, DUSP11, PPFIA1, SLC35E3, NBPF11, EDA2R, CFAP251, MAP3K2, ANKRD1, AUH, SPR, SLC25A26, ZNF317, IPPK, POLK, OSBPL11, AARS1, RETREG2, TP53INP1, MYO5A, SERINC1, NUDT4, FOXP1, ZNF702P,
UPP1, PSEN1, ENTPD7, TSC1, ZKSCAN5, TMEM87A, NT5DC3, NCOA6, ZNF583, WDR33, ARHGAP10, SEC24B, AGAP11, ZNF706, DYRK1A, PPARA, ZNF140, IL4R, KCNRG, SNORA44, ZNF143, LOC100128325, MPHOSPH8, IL1B, CUZD1,
TIGD3, SNAPC5, LOC100132942, NOX4, LTV1, ATG3, SLC26A6, MTRF1, MGST2, GDPD3, TRAPPC10, FKBP4, TMEM161B, VWCE, RRAGC, RAB7A, CUL2, C1orf162, CSGALNACT1, LYST, EIF2AK3, CDC5L, THRAP3, ARHGAP24, NCF2,
RAB9A, ITGB1BP2, GBA1, RCVRN, ZNF202, TM4SF1, RSPH3, POLM, KICS2, HSPA14, ATIC, ZNF20, DYNLT2B, PIGH, SLC19A2, PACC1, GLE1, DDX10, RABEP1, ODC1, PIWIL4, LGMN, A2M, DENND2C, MED1,
PFKFB4, GOLGA4, SPOPL, ERCC3, GPN2, SPMIP4, STK4, CCDC68, SLC10A5, CCDC142, MAP2K4, CCDC59, ANAPC13, MAP2K3, SETD2, SLC22A14, TC2N, C3orf62, C5orf22, DAP3, BLTP3B, SPIRE1, SNORA2C, PCNP, BBS10,
DDIT3, PILRB, SSH1, FAM167A, ZCCHC8, CHORDC1, RAB23, DBNDD2, PGPEP1, HTR7, UVRAG, SNORD63, BMP8A, GDAP2, TLE1, NAT9, STAM, BFAR, DNAJC21, RPP38, IMPG2, ZNF37A, MYNN, PRKAA2, ALKBH8,
PELI1, GTPBP1, E2F7, ACBD5, RMP64, SAMD9, BET1, FZD8, GRB10, DCLRE1C, RIPOR3, LRIT3, NDUFC2, NPC1, LCLAT1, KIAA1549, MTNR1A, NFATC3, ZNF442, ST7L, ZNF35, SGTB, TFPI2, ESAM, AZIN1,
SNORA1, INPP4B, FRS2, CRYAB, FAM117B, TMEM156, PMAIP1, PNLDC1, DNAJC18, M6PR, AVPI1, ZNF846, ASB1, FNDC3A, SBSN, MYSM1, AOC2, BCAT1, FBXO31, SLC43A2, CCDC138, COBLL1, LOC283922, AMZ2, CACNB1,
TTC23L, MEF2D, NCK2, SNORD89, OLFM2, PRELID3A, CDKN2AIP, CEBPG, ID1, PI4K2A, HSPA13, RPAP2, DACT1, SLC25A46, POLR3K, HECA, ZNF195, STAG3L4, KLHDC8B, CYLD, VN1R1, CHD2, DPP8, THUMPD3, PYGM,
SLC16A14, ADNP2, QNG1, ATF3, TMEM184C, ST20, FMR1, WDR89, RRM2B, TRIM16L, TACC2, BTG2, EIF5, MAP7D2, FAM174C, CDC14B, OSBPL9, TRIM8, KDSR, NINJ1, WBP4, JMY, PTPN22, ANKDD1B, ZNF773,
RPS6KA6, NEDD4L, ASAH1, RPP14, PAQR3, COMMD8, GTF2A1, IFRD1, ZNF354A, AMMECR1L, LGALS8, LIMS3, TBC1D2, LRRFIP1, HABP4, LARP4, ZNF432, SESN1, ELL2, SEC61A2, ZNF79, PNPLA3, GADD45B, MOSPD1, ID3,
LOC100133286, HSPBAP1, PARL, SETDB2, CHD1L, ATMIN, C1GALT1, ULBP1, SLFN5, SPP1, CDKL2, ENOPH1, MAFF, TGFBRAP1, CKS1B, WASL, SNORA32, OR1F1, EEIG1, TMEM33, PRDM1, HEY1, IFIT2, CNOT8, QRICH2,
LOC440895, HAVCR2, PRDM4, FLJ35700, ZNF461, TMEM209, RND3, DOCK5, ARHGEF12, NOL12, LZTFL1, LYVE1, ZCCHC14, FLOT1, OR2K2, LSG1, LPXN, TACC1, THOC6, RLF, SULT1C2, PRKAB2, PHAF1, KLHDC10, SPART,
ZNF451, HSPH1, TBR1, FHDC1, DUS4L, TMEM38B, ZNF75A, ZNF222, LY96, TCEA3, OGA, ELL, RICTOR, NFRKB, KATNAL1, SP3, CCNB1IP1, AVL9, ZNF510, USP24, TIPARP, VPS37A, SNX6, AZI2, ZNF792,
SUSD6, SLC16A6, MTMR14, SLC7A6, RASSF1, ZNF26, ZNF544, MRPS15, EBAG9, ZNF790, HTATIP2, TNFSF15, MRPL45, UAP1L1, C18orf21, LIMK2, SHROOM3, SGIP1, KLF3, SLC7A7, PLD6, SNORA28, NUPR1, VAPB, AMPD1,
CHKA, CFAP68, LAT2, ITGB6, TOB1, ARL5B, TMEM204, NAPB, ANKRD13C, FZD5, MTCP1, GSTO1, AMHR2, SNORA25, RNF185, CRLF1, TMEM187, SQSTM1, TRPV1, CGRRF1, IL20RB, ZNF443, ANTXR2, RCL1, SMG1,
BCL2L1, HSD17B14, QPRT, TM6SF1, LOC284009, PPP1R15A, LRRC1, DHX34, SP140, ABCA1, IKZF5, HIVEP2, FNDC7, PTBP2, ATG101, LRP12, RAB21, SLC25A25, OTUB2, SLC22A1, CHST11, DHX36, MTF2, IPMK, RCOR3,
PLXNA2, FAM107B, ARHGAP5, RIOK2, KLHL3, SWAP70, SLC30A1, ZNF114, GATAD1, RABEPK, TMEM268, TEC, CTH, GFPT1, IFNGR1, AIRIM, H2BC18, TAS2R3, DHX35, DSP, OVCH1, CAMSAP1, TXNRD1, HSD17B2, SMCR8,
LIMS1, ZNF670, BCAS2, AHSA1, DCUN1D2, ZCCHC2, FNTA, TM4SF19, TFDP2, NRG1, TERF2, LTO1, PPP4R2, ZNF701, VPS18, GPAT3, POLR3A, STK17B, MRPS10, TBL2, DDB2, ZNF300, DNAJC27, JMJD1C, BAMBI,
ZNF280B, BTN2A1, MAK16, ARMH3, USP34, SETD5, EP400P1, CCNT2, GPNMB, CAMK1G, VPS26C, ZNF441, RSL1D1, ZNF665, ZNF282, AHR, FOXN2, INPP5K, NBPF1, STARD13, WIPI2, ZBTB11, PTPDC1, ZFAND2A, C9orf72,
OSBPL1A, BLTP3A, SNORA13, MEGF9, SLC66A1, TPRKB, IER3, RPL24, AMIGO3, BLOC1S2, RFK, GABARAPL1, FAM174A, TRNAU1AP, TXNL4B, PDAP1, PRDM10, ZNF688, MEF2A, PPM1K, MYLK3, HSPA9, OPA1, NFKBIB, ZNF774,
LCOR, ERAP2, SLMAP, ZNF585B, NR4A1, RNF24, TRAPPC6B, RNF135, TNIP1, SEMA6D, DAGLB, SNORD5, FYRD1, LOC100129363, GLO1, RRN3, PRPF4, RNF149, ARRDC3, LRRC8A, DMAC1, TMEM79, GEM, FKBP1A, LPCAT2,
EZH1, PRKG2, CCNG2, P2RY11, SYCP3, PLEKHF1, BHLHE41, SLTM, ZNF420, STPG4, TRIB1, NUMA1, AFG3L2, CLEC2D, ATP2A1, UBAP1, CCDC126, REM2, ZNF667, F11-AS1, TMEM116, SNORA16A, RARA, AKR1B10, THAP10,
ZNF767P, DDX21, RPLP0P2, ZMPSTE24, OSGIN2, CDYL2, SNRK, MORC4, RRAGD, PPP4R3A, MORC3, MTHFD2L, NBPF10, ESM1, TRIB3, RNMT, LARP1, SLC25A19, OGFRL1, MARCHF8, ACER3, BCAR1, ZNF578, HDAC9, TARS1,
ZNF805, ZNF160, GGA2, DNMBP, RILP, NIFK, LYRM1, GLRX3, GPR84, ALAS1, NEK9, DNTTIP2, CES2, BMI1, THRA, CD79A, PTPN12, SEMA4A, MTMR3, LRIG2, YTHDC1, AFF1, ABCC2, DOT1L, SRFBP1,
PDK1, SCUBE2, ZNF433, DNAJB9, SPEN, MCEE, PUS10, LACTB2, BAGE2, RAPGEF6, ZNF491, GDF15, TERB1, HAPLN3, ZNF823, SLC13A4, SLC60A2, LOC100129042, XRCC4, ZNF277, MICAL2, LAMB3, NHERF1, RRH, SEPHS2,
LOC728543, LOC100131053, CDKN1A, VPS37B, ZNF560, ANKRA2, THAP1, RIPK2, SNHG12, ZNF426, FABP4, AFF4, PIP4P1, FTL, TRAF6, EP300, CARS2, FGF18, TTC19, USP32, ADORA2A, LOC645937, STYK1, HSD17B7, PRMT3,
LMTK2, SNORA30, TRMU, SH3BP5, TAF1D, IMPA1, GK, NKAPD1, MDC1, RSBN1, GP5, TNRC6C, MYH3, EIF3M, POPDC3, PLEKHA5, RBM43, CBLL1, ZNF385A, FGF1, ZNF419, UTP6, AVIL, PPP3CC, POLG2,
U2AF1L4, SLC38A3, ZNF600, GOLGA5, CCL26, ABHD2, CFAP298, TMED6, KBTBD2, SLU7, SVBP, PPP1R14BP1, LOC643733, SMURF1, TBK1, VASN, CMBL, DDI2, ODR4, ATE1, IQCN, PPTC7, SNRNP48, SNX8, PLEKHB2,
RB1CC1, LRRC37A2, UBASH3B, SBNO1, HSP90AA1, SPACDR, LOC100129312, RASGRP3, ZZEF1, TMEM62, EXOSC7, ZMYM5, VAMP4, TXLNB, UIMC1, KIAA0753, TTC14, DNAJC25, PACRGL, CRISPLD2, IL21R, ZNF121, CRTC3, ZNF622, ZNF699,
AP4E1, TOR1AIP2, BNIP2, ESS2, ERRFI1, NBPF9, CLEC4A, FUNDC1, ATG4A, SEC11C, TFEC, VPS26A, ITGA9, CCPG1, PHEX, MTDH, ZNF473, FBXO32, STC1, SNORA4, FOLR3, SLC25A33, FAS, RNF8, SLC22A13,
F11, POLR3C, EVC2, GALK2, RPS19, AREG, IL11, DNAJB1, EVI2B, IL13RA2, SNAPC1, SLC5A11, RFX7, NIPBL, CCDC91, AMY2B, VPS11, ARL8B, RMND1, NOL8, CRYZ, TYW3, SUSD2, CEBPB, GPRASP3,
SNORA2A, RCHY1, AOC3, AGBL2, RPUSD2, ZNF875, CFP, TNFRSF10C, LYN, FLYWCH1, MLH3, ZFP82, BTF3, AKAP8, ID2, MAPK13, ABHD4, CEP170, MAPK6, RHBDD2, TBX19, SLC49A4, CREBL2, ACVR1B, ELOB,
MAP3K13, CHST3, SLC35B4, MARCHF5, TARS2, TRIM35, CLASP1, TRIM4, ZBTB43, SLC16A1, LAMC2, NR0B1, GCNA, SPCS2, SFMBT1, LOC339803, GADD45A, FLACC1, LRPPRC, ZC3H8, IKBKB, SLC7A6OS, TRIM16, LOC100129280, PRKAB1,
GNPDA1, SAT1, MIGA1, TFB1M, DARS1, AMY1A, UPF3B, KCTD14, CACYBP, SELPLG, ANKRD11, TRAPPC2L, TMBIM1, DUSP10, SARS1, SNORA18, MAFK, MMP1, SPATA18, CYGB, CD55, BTG1, RGS4, MTHFR, FTH1,
ZNF550, CCDC125, HKDC1, BAG1, SNHG3, KIF1B, OSGIN1, SAP30L, MRM3, CRYM, BHLHE40, RPRD1A, FBXW7, NR3C1, MRRF, MCTP1, DIDO1, INHBA, UPF2, GTF3C3, PAG1, PBX2, ESF1, XPNPEP3, RBBP9,
ZNF155, GNG11, CATSPERT, PARP6, ZNF562, RIMOC1, ZNF568, CD22, DOCK9, ALKBH1, RRAD, ITPRIP, SYF2, ABL2, C21orf91, GMFG, NUDT2, CDC26, FAM180A, SNORD6, UBR5, ZNF136, DYRK3, RGL1, ZNF232,
GNG10, PARN, NKAP, GDF9, SLC6A6, ZNF501, PIK3CB, BTBD10, HEXB, TRIT1, TRUB2, ENTR1, MORN4, USP38, VEGFD, MLNR, OSBPL3, HSPA1B, ZNF812P, CBLB, RHEB, DYNLT5, SH2B3, ZNF286A, TAX1BP1,
ZNF175, AGT, GCLC, PLCD4, OIT3, XKRX, RITA1

Targets reported both ways (7):
FGD6, FSD1L, H2BC14, NDUFS7, NFE2L3, PKD1L1, ZC3H11A
